Organism: Homo sapiens
Source: Enrichr library Proteomics Drug Atlas 2023
Set type: proteins whose abundance changes after treatment with a compound
Resource: https://www.nature.com/articles/s41587-022-01539-0

Up-regulated or higher (145):
RTN4R, HOXA10, GMCL1, ZNF175, LRFN4, BIRC5, ARID5B, TPST2, CKMT2, KHK, CCDC150, MAD2L1, BAIAP2, MANF, PRKCH, MYH2, CLTCL1, FBP2, CUTA, ACTA1, B2M, SH2B2, ZSWIM1, TPM2, CACNA1E,
PPP1R26, ZKSCAN4, PPP2R5C, PPP2CA, PALB2, NAF1, ATP2A1, SLC41A2, GPD1, MYOM2, COX11, MYH7B, PKM, FAM161A, BCL2L12, TTC39A, DES, HBA1, ZNF197, TRMT61A, CCDC91, CA3, LMCD1, ANTXR2, BIN1,
FLNC, AK1, ODC1, TMEM106C, MIEF2, ALDOA, LOXL2, ACTL8, ACTN2, DNTTIP2, REPIN1, MYBPC1, MYH7, TCF7, TRERF1, ENO3, PHKA1, PYGM, MYH8, FKBP1A, FAM185A, CHD8, NEB, COL1A2, BDP1,
MCM8, VIM, RASGRP2, ARHGEF35, SLC19A1, JMJD8, TPM1, ACTN3, UBN1, RPS21, TTN, SNTB1, PTPRD, PLPP6, TMOD2, DUSP23, GSTM4, GATD1, NFE2L1, GRB14, PITX1, PGM1, MYBPC2, PPP2R3A, TNNI2,
RBPJL, LRP12, SET, BPGM, CKM, RPL26, SERF2, MYH1, NDRG2, PRKAA2, ANKRD36, MYL3, CEP63, RNF145, TNNC2, GPD1L, FUT1, MYH6, NUDT14, SSNA1, AAMDC, LRRC57, TMEM222, EPB41L5, TBC1D22B,
RPL30, AMPD1, BCOR, ACYP2, KSR2, DRC9, ZNF483, TSNARE1, MSH5, POF1B, GLI2, RNF146, MYH4, MYH3, TPM3, FHL1, ZBTB38, VAMP7, ATP2A3, GSTM5

Down-regulated or lower (146):
ABRAXAS1 ABTB2 ADCK1 AGA ALG10B ATF3 ATP13A2 B3GALNT2 BHMT BLOC1S3 BTBD3 C1D C1QTNF3 C4BPA CADPS CCDC110 CCDC158 CCDC66 CDA CDC42EP3 CDK2AP1 CELSR3 CENPH CHST7 CLDN3
COX7A2 CRCP CREG1 CSNK1G2 CYBRD1 DEPTOR DGAT1 DNAH6 DNAJB9 DOCK3 DOP1A DPH6 DUSP14 ECM1 EEF2KMT EIF2B4 ELAC1 ELMO1 EMC10 ERICH5 FAAH2 FAT4 FBF1 FGFBP1 FTL
GDF15 GFOD2 GINM1 GINS3 HSD11B2 IER3IP1 IGFBP6 INPP5J IRAK2 IRF9 JUN KANK3 KDELR1 KIAA1210 KLHL22 KMT2B KMT2C LAPTM4A LINS1 LRATD2 LRP1 LRRK1 LYPD3 MED18 MED8
METTL25 MINDY2 MINDY4 MRPL18 MRPL33 MRPL51 MRPS33 MYO15A NAA38 NAA80 NDFIP1 NIPSNAP3A NPHP1 NTAN1 OASL OSTF1 OSTM1 PCDH1 PCMTD1 PDCD4 PEMT PIGX PLA2G12A PLA2G6 PLCD1
PLEKHG6 POFUT4 POLR1D POLR2I POLR3D POM121C PRXL2C PSMB9 PTPDC1 PXYLP1 RAB11FIP4 RAB40C RBMXL1 RCN1 REEP1 RHOD RNF126 RUFY3 SCNN1A SEMA6B SERPINB8 SF3B4 SLC1A1 SLC35B3 SLC41A3
SLC71A2 STEAP2 SUMF2 SUPT7L TEAD3 TM2D3 TMPO TMT1A TNFRSF1A TNNI3K TPBG TYMP UPP1 UQCRB WIPI1 ZBTB39 ZBTB45 ZC3H6 ZFP36 ZNF337 ZNF697

Gene list: H-Arg(NO2)-OH
